# Facs Hfscs Total Epidermal GSE76779 4

Organism: Mus musculus
Source: Enrichr library RNAseq Automatic GEO Signatures Mouse
Set type: genes differentially expressed between conditions of a GEO RNA-seq study

Up-regulated or higher (250):
2210017I01Rik, AA986860, Abca12, Abcg1, Abl2, Ablim1, Acsbg1, Acsl1, Adgrf2, Adgrl2, Afdn, Aff4, Agap1, Aldh3b2, Alox12b, Aloxe3, Aox4, Asprv1, Bcar3, Bicd2, Bmp2k, Bpifc, C2cd2, Calm4, Carhsp1,
Casp14, Cast, Casz1, Cdsn, Ceacam19, Cemip, Cenpf, Cep350, Cers3, Chmp4c, Clip1, Cnfn, Cobl, Cpa4, Cpeb2, Cpeb4, Cpm, Crabp2, Crct1, Cyp2b10, Cyp2b19, Cyp4f39, Dcbld2, Ddr2, Ddx21,
Dedd2, Degs2, Dgat2, Dhrs9, Dlx3, Dnase1l3, Dsg1a, Dsg1b, Eea1, Ehd1, Elmod1, Elovl4, Endou, Ephx3, Epn3, Eps8l1, Esf1, Esrp2, Esyt3, Evpl, Exph5, Ezr, Fads2b, Flg, Fhdc1,
Flg2, Fyn, Galnt6, Gdpd1, Gfod1, Gjb2, Gjb6, Glrx, Gltp, Gm14137, Golga2, Golga4, Golgb1, Gpsm1, Gramd2b, Grhl1, Grhl3, Gsdma, Hectd1, Hephl1, Hip1r, Hk2, Hmga2, Hmox1, Hopx,
Hrnr, Hspa1a, Hspa1b, Hyal1, Ier5, Ifrd1, Il36a, Il36b, Il36rn, Itpkc, Ivl, Jmjd1c, Kctd4, Klf4, Klhl21, Klk10, Klk5, Klk6, Klk7, Klk9, Kplce, Kprp, Krt23, Krt6b, Krt78,
Krt80, Krtdap, Lce1a1, Lce1a2, Lce1b, Lce1c, Lce1e, Lce1f, Lce1g, Lce1h, Lce1i, Lce1j, Lce1k, Lce1l, Lce3b, Lce3c, Lce3d, Lce3e, Lce3f, Lgalsl, Lipn, Lmo7, Lrrfip1, Ly6g6c, Lypd3,
Lypd5, Macf1, Map2, Map3k9, Mia3, Mid1ip1, Mmp10, Mmp3, Mxd1, Myh14, Nbeal2, Nccrp1, Nectin4, Nedd4l, Nherf1, Nipal1, Nipal4, Nrg1, Nucb2, Nupr1, Ovol1, Pcdh1, Pglyrp4, Pim1, Pkp3,
Pla2g2f, Pla2g4d, Pla2g4e, Plcxd1, Plcxd2, Plekhg1, Plet1, Plk3, Pnpla1, Pof1b, Ppfibp2, Ppif, Prdm1, Prrg4, Ptpn13, Dsc1, Rdh12, Rnf19b, Rnf225, Rnf39, Rplp0-ps1, Rptn, Sack1g, Sbsn, Scd2,
Scnn1a, Sdcbp2, Sdr16c6, Sdr9c7, Sema3e, Serpinb11, Slc22a23, Slc26a9, Slc30a1, Smpd3, Sort1, Spink5, Spire1, Spns2, Sprr1a, Sprr1b, Sprr2d, Sprr2g, Sprr2h, Sprr5, Sptlc3, Stac2, Sult2b1, Syne2, Tchh,
Tchhl1, Teddm3, Tgm1, Tgm5, Tmem229b, Tmem238l, Tmem40, Tmprss11f, Tmprss13, Tom1l2, Tpr, Trex2, Trpv3, Txnrd1, Uaca, Ugcg, Unc13b, Usp2, Usp54, Vasn, Vps37b, Wfdc5, Xkrx, Zfp750, Zfp92

Down-regulated or lower (250):
Casp12 GM10801 Gbp2 Mettl4 mt-Co3 Fam111a Rps27 Pclaf Depdc7 Adtrp Tmem176a Uba7 Copz2 mt-Nd3 Sdhd Zfp937 Ifitm3 Zc2hc1a Psmd10 Bivm Sri Mrpl57 Psmb9 Hmgb1 Mpc1
Tmem33 Zfp760 Rpl10a-ps1 Vsnl1 Fxyd3 Tbc1d19 Ccni Abcg2 Atp5f1c Plscr4 Cdc50a Cox7c Npl Vwa5a Acat1 Stat1 Fignl1 Ccnc C1s1 Vkorc1 Nucks1 Psme2 Pkia Slc35a3 Zfp429
Gm4767 G2e3 Rab27a Tlr2 Ssbp1 H2bc13 Mycbp Rab30 Tceanc Zfp759 Scp2 Casq2 Uprt Serpina3i Il7 Serpinb10 Mrps24 Mob3b Gas1 Skp1 Apoc4 GM10721 Gm14593 Nme5 Tmem263
Rps11 Polr3k Ifi47 Cntd1 Serpinb9 Rpl36a Cav2 Zfp808 Il18r1 Gsap Psmb8 Dmd Nxt2 Phf6 Rmdn1 Akr1b10 Chek1 Tnfsf10 Rbm43 Rps27a Plscr1 Ccne2 Rps15a Parp9 Cxcl9
Pycard H2-T22 Zfp60 Trim21 Tmem64 Gm4332 Pnp Gbp6 Fos Skint1 Pde4b Ebpl GM10719 Nmral1 Ppp1r3b AW146154 Tia1 Serpina3h Slirp Rtp4 Rsl1 Dynlt1f Zfp770 Zfp160 Zfp874a
Vcam1 Atp5mc3 Hmgn1 Zfp260 Slc25a17 Dipk1a Abhd18 Septin2 Lztfl1 GM10722 Pts Slc25a4 Selenop Zfp442 Rps20 Medag Hsd3b7 Cox7a2 Agbl3 Atg4c Rps7-ps3 Cetn2 Isoc1 Lamp2 Gm3604
Gbp3 Arpp19 Lgals9 Asnsd1 Trmt2b Gm14403 Zfp748 Hells Fundc2 Atp5mj Slc16a9 Serpinb6b Mmp16 Slc35a5 Zfp455 Ica1l Ccl7 Dpy19l4 Rps13-ps1 Bbs10 Tmem167 Gyg1 Ccl2 Fpgt Arhgdib
Zfp72 Pigp Hacd3 Cibar1 Apip Hacd2 Efemp1 Rnase4 Prps2 Cavin3 Sh3bgrl GM10717 Zfp456 Rpl39 Lix1l Ddx60 Lacc1 Vma21 Mrps14 Tmem140 Cyb5a Map3k12 Scoc Klhl9 Abcb7
Arsk Paics Tmem176b Zfp85 Apoc1 Tceal8 Cyp4v3 Ppic Ndfip1 Tppp3 Ccl8 Tspan6 Itm2c Mgst1 Sostdc1 Nenf Cbr2 Birc2 Ctso Trappc2b Zfand1 Nudt5 Nxn GM10800 Phf11d
Cstf2t GM10718 Ndufb9 Crot Ifi44 Mrpl36 Aldh6a1 Slc2a12 Dhrs3 Zfp799 Skp2 Casp8 Abracl H2-Q10 Zfp81 Tmem9 Sod2 Zfp953 Gprin3 Cox7c-ps1 Mgst2 Elmod2 Dzip3 Tmem219 Tmtc4

Study: GSE76779
